CPC006 PL21 6H-tw 37-10.0
Homo sapiens, Enrichr library LINCS L1000 Chem Pert

Set type: genes differentially expressed after treatment with a drug or compound
Resource: https://clue.io/

Up-regulated or higher (59):
- GHR (growth hormone receptor)
- ZFP36 (ZFP36 zinc finger CCCH-type)
- KRT5 (keratin 5)
- ADH5 (alcohol dehydrogenase 5 (class III), chi polypeptide)
- TRPM3 (transient receptor potential cation channel subfamily M member 3)
- IER3 (immediate early response 3)
- ABCA4 (ATP binding cassette subfamily A member 4)
- FAIM (Fas apoptotic inhibitory molecule)
- ADCY2 (adenylate cyclase 2)
- FGF14 (fibroblast growth factor 14)
- STXBP1 (syntaxin binding protein 1)
- CEP135 (centrosomal protein 135)
- ENC1 (ectodermal-neural cortex 1)
- BTG3 (BTG anti-proliferation factor 3)
- NKAPD1 (NKAP domain containing 1)
- HUS1 (HUS1 checkpoint clamp component)
- ACTG1 (actin gamma 1)
- MVB12B (multivesicular body subunit 12B)
- CACNA1G (calcium voltage-gated channel subunit alpha1 G)
- AASS (aminoadipate-semialdehyde synthase)
- ELAVL2 (ELAV like RNA binding protein 2)
- CDC25B (cell division cycle 25B)
- GTF2H3 (general transcription factor IIH subunit 3)
- ARL4A (ARF like GTPase 4A)
- TRIM13 (tripartite motif containing 13)
- GABRP (gamma-aminobutyric acid type A receptor subunit pi)
- FBXL12 (F-box and leucine rich repeat protein 12)
- CRELD2 (CRELD disulfide isomerase 2)
- CEP76 (centrosomal protein 76)
- PPID (peptidylprolyl isomerase D)
- GYS1 (glycogen synthase 1)
- XBP1 (X-box binding protein 1)
- GRN (granulin precursor)
- ERLIN1 (ER lipid raft associated 1)
- CENPS (centromere protein S)
- FOXG1 (forkhead box G1)
- CHN1 (chimerin 1)
- CCL25 (C-C motif chemokine ligand 25)
- PLCE1 (phospholipase C epsilon 1)
- CNPPD1 (cyclin Pas1/PHO80 domain containing 1)
- CD40 (CD40 molecule)
- CUL9 (cullin 9)
- CDC27 (cell division cycle 27)
- ASRGL1 (asparaginase and isoaspartyl peptidase 1)
- CAST (calpastatin)
- OGT (O-linked N-acetylglucosamine (GlcNAc) transferase)
- EPHX2 (epoxide hydrolase 2)
- UTP25 (UTP25 small subunit processome component)
- CDHR1 (cadherin related family member 1)
- SLC2A6 (solute carrier family 2 member 6)
- NTRK2 (neurotrophic receptor tyrosine kinase 2)
- PPIB (peptidylprolyl isomerase B)
- TLCD3A (TLC domain containing 3A)
- EDDM3B (epididymal protein 3B)
- CDC42EP1 (CDC42 effector protein 1)
- CCDC81 (coiled-coil domain containing 81)
- CEP170 (centrosomal protein 170)
- IGF2R (insulin like growth factor 2 receptor)
- BIRC2 (baculoviral IAP repeat containing 2)

Down-regulated or lower (64):
- FBXO9 (F-box protein 9)
- IL1R1 (interleukin 1 receptor type 1)
- CRYGC (crystallin gamma C)
- FTSJ1 (FtsJ RNA 2'-O-methyltransferase 1)
- ASB1 (ankyrin repeat and SOCS box containing 1)
- ACKR4 (atypical chemokine receptor 4)
- EGFR (epidermal growth factor receptor)
- PFKL (phosphofructokinase, liver type)
- NPM1 (nucleophosmin 1)
- RENBP (renin binding protein)
- HROB (homologous recombination factor with OB-fold)
- AASDHPPT (aminoadipate-semialdehyde dehydrogenase-phosphopantetheinyl transferase)
- ATP5MG (ATP synthase membrane subunit g)
- ARHGEF17 (Rho guanine nucleotide exchange factor 17)
- ZNF821 (zinc finger protein 821)
- CNOT7 (CCR4-NOT transcription complex subunit 7)
- ASIC2 (acid sensing ion channel subunit 2)
- SESN1 (sestrin 1)
- KLF15 (KLF transcription factor 15)
- ZNF10 (zinc finger protein 10)
- ZNF83 (zinc finger protein 83)
- MYL9 (myosin light chain 9)
- ATP2A3 (ATPase sarcoplasmic/endoplasmic reticulum Ca2+ transporting 3)
- EID1 (EP300 interacting inhibitor of differentiation 1)
- HSPH1 (heat shock protein family H (Hsp110) member 1)
- DKFZP434A062 (uncharacterized LOC26102)
- CD320 (CD320 molecule)
- ALDH3A2 (aldehyde dehydrogenase 3 family member A2)
- ABCC8 (ATP binding cassette subfamily C member 8)
- CHMP6 (charged multivesicular body protein 6)
- GAR1 (GAR1 ribonucleoprotein)
- HTR5A (5-hydroxytryptamine receptor 5A)
- MAP4K4 (mitogen-activated protein kinase kinase kinase kinase 4)
- CTNNA1 (catenin alpha 1)
- CAPNS1 (calpain small subunit 1)
- ANXA11 (annexin A11)
- KEAP1 (kelch like ECH associated protein 1)
- COPZ1 (coat protein complex I subunit zeta 1)
- RPN1 (ribophorin I)
- DYNLL1 (dynein light chain LC8-type 1)
- IL21R (interleukin 21 receptor)
- COX7A2 (cytochrome c oxidase subunit 7A2)
- DAXX (death domain associated protein)
- H2BC8 (H2B clustered histone 8)
- TMEM109 (transmembrane protein 109)
- RMC1 (regulator of MON1-CCZ1)
- ACAA2 (acetyl-CoA acyltransferase 2)
- ENOPH1 (enolase-phosphatase 1)
- LPGAT1 (lysophosphatidylglycerol acyltransferase 1)
- CALHM2 (calcium homeostasis modulator family member 2)
- HOXA10 (homeobox A10)
- DRAM1 (DNA damage regulated autophagy modulator 1)
- CALM1 (calmodulin 1)
- PRL (prolactin)
- ARHGAP26 (Rho GTPase activating protein 26)
- OXCT1 (3-oxoacid CoA-transferase 1)
- HNRNPH2 (heterogeneous nuclear ribonucleoprotein H2)
- NRG1 (neuregulin 1)
- CAPRIN1 (cell cycle associated protein 1)
- BMP15 (bone morphogenetic protein 15)
- ANKRD36BP2 (ankyrin repeat domain 36B pseudogene 2)
- COX7B (cytochrome c oxidase subunit 7B)
- LHX1 (LIM homeobox 1)
- RETREG2 (reticulophagy regulator family member 2)
